Organism: Homo sapiens
Source: Enrichr library RummaGEO DrugPerturbations 2025
Set type: genes differentially expressed after treatment with a drug or compound
Resource: https://rummageo.com/

Up-regulated or higher (1478):
A4GALT, AAMDC, ABCA3, ABCB9, ABCG1, ABCG4, ABHD3, ABHD6, ABI2, ABLIM3, ACAP2, ACBD7, ACHE, ACTN3, ACTR6, ADA, ADAM22, ADAMTS10, ADAMTS4, ADAMTS6, ADAMTS7, ADAMTSL5, ADCY5, ADCY7, ADCY8,
ADD2, ADGRA2, ADGRB2, ADGRF4, ADGRG1, ADGRL1, ADORA2A, ADRA2B, AFAP1, AFAP1L1, AFF1, AFF2, AGAP2, AGPAT4, AHI1, AKR1B1, AKT3, ALKAL1, ALOXE3, ALS2, AMHR2, AMN1, AMOT, AMOTL1, AMZ1,
ANKRD13B, ANKRD29, ANKRD34B, ANKRD40CL, ANKRD42, ANKRD44, ANKRD6, ANO10, ANOS1, ANXA2R, AP1M2, AP1S3, APAF1, APBB1, APLP1, APOL4, APOO, AQP6, AQP7, ARAP3, AREG, ARHGAP10, ARHGAP23, ARHGAP26, ARHGAP33,
ARHGAP44, ARHGAP45, ARHGAP9, ARHGEF4, ARID3C, ARL13B, ARL15, ARL3, ARL4C, ARL5C, ARL6, ARL6IP5, ARL8A, ARMC9, ARNT2, ARRDC4, ARSH, ART5, ARTN, ARX, ASMTL, ASPHD2, ASPNAT, ASXL3, ATG4A,
ATOSB, ATP10D, ATP1A3, ATP1B2, ATP2A3, ATP6V0A4, ATP6V1G2, ATP7A, ATP8A1, ATP8B3, ATRNL1, AUTS2, B3GALT1, B3GNT7, B4GALNT1, B4GALNT3, BACE2, BACH2, BBS12, BBS9, BBX, BCAS1, BCAS4, BDH2, BDKRB2,
BDNF, BEX3, BEX5, BHMT, BICC1, BIK, BIN1, BIRC7, BLVRB, BMAL1, BMERB1, BMP6, BMP8A, BMP8B, BPGM, BPNT1, BRINP3, BRSK1, BRSK2, BRWD3, BSPRY, BTG3, BTN1A1, BTN2A2, BZW1,
C11orf96, C12orf75, C14orf132, C1orf21, C1QL1, C1QL4, C1R, C2CD4C, C2orf78, C3orf52, C4orf46, C5AR2, C5orf47, C6orf132, C8orf88, C9orf72, CA14, CA2, CA4, CA7, CABYR, CACNA1G, CACNA1H, CACNB1, CACNB3,
CACNB4, CACYBP, CALCOCO1, CALM1, CALY, CAMK1D, CAMK2N2, CAMKV, CAPN5, CARD19, CARMIL1, CARMIL3, CASKIN1, CASZ1, CAVIN1, CAVIN4, CBFA2T3, CCDC110, CCDC112, CCDC136, CCDC148, CCDC181, CCDC28B, CCDC71L, CCDC74A,
CCDC88B, CCDC92B, CCL20, CCL25, CCNA1, CCND2, CCND3, CCNE1, CCNO, CCP110, CD24, CD274, CD3D, CD47, CD79B, CD81, CD82, CD83, CD9, CDA, CDC14A, CDC42BPG, CDC42EP3, CDC42EP5, CDH24,
CDHR1, CDK17, CDK5, CDK5R2, CDKN2C, CDKN2D, CDO1, CDON, CDR2L, CDYL2, CEACAM21, CECR2, CELF3, CELF4, CENATAC, CEP112, CEP19, CEP70, CEP85L, CEP97, CERS6, CFAP36, CFAP46, CFAP57, CFAP99,
CFH, CGB7, CGN, CHD6, CHEK2, CHN1, CHRFAM7A, CHRM4, CHRNA5, CHRND, CHST11, CHST6, CIB2, CIBAR1, CILP2, CKMT1A, CKMT1B, CLASP1, CLCN5, CLDN19, CLDN4, CLDN6, CMC2, CNGB1, CNIH2,
CNN1, CNNM4, CNRIP1, CNTFR, COL6A1, COL6A2, COL8A2, COLEC12, COMP, CORO1A, CORO6, COX6B2, CPA5, CPNE2, CPNE5, CRABP2, CRB2, CREB3L1, CREB5, CREG1, CRIP2, CRISPLD2, CRTAM, CRYM, CSDC2,
CSPG5, CSRP2, CTTNBP2NL, CTXN1, CXADR, CXXC4, CYB561D1, CYB5B, CYB5R1, CYBRD1, CYLD, CYP26B1, CYP2S1, CYP39A1, CYP4F22, CYRIA, DAB2, DACT3, DBX1, DCHS1, DCUN1D4, DDHD1, DDN, DEF6, DEGS2,
DENND2C, DENND3, DEPTOR, DGKA, DGKH, DHDH, DHRS7, DHX40, DIPK1B, DIRAS1, DISP2, DIXDC1, DKK3, DLGAP3, DLL1, DLL3, DLL4, DLX1, DLX2, DLX3, DLX4, DNAAF3, DNAL1, DNER, DNM1,
DOC2A, DOC2B, DOCK11, DOCK9, DOK1, DOK4, DOK7, DPF1, DPF3, DPYSL4, DPYSL5, DSEL, DTNA, DTX4, DUSP15, DUSP2, DUSP28, DYDC2, DYNC2I1, DYNLT3, DYRK2, DYRK3, DZANK1, DZIP1, DZIP1L,
EBF4, EDA, EDIL3, EEF1A2, EEIG2, EFHC1, EFHD1, EFHD2, EFNA3, EFNB1, EFNB2, EFNB3, EFR3B, EGFL7, EGR3, EGR4, EID1, EIF4E3, EIF5A2, ELF4, ELL3, ELMOD1, ELOVL3, ELOVL4, ELOVL5,
ELOVL6, ELOVL7, EMID1, EMILIN3, EML1, EML5, EML6, ENAH, ENOX1, EOMES, EPB41L1, EPB41L4B, EPHB2, EPHB3, EPHB6, EPOR, ERC2, EREG, ERFL, ERICH5, ERVV-2, ESAM, ESPNL, ESRP1, ETS1,
ETV1, EVA1C, F2R, FA2H, FAAH2, FADS6, FAM107B, FAM110C, FAM117B, FAM124A, FAM131B, FAM131C, FAM161A, FAM167A, FAM167B, FAM171A2, FAM171B, FAM184A, FAM227A, FAM229B, FAM234B, FAM78A, FAM89A, FAM90A12, FANK1,
FAT4, FAXC, FBLIM1, FBLN5, FBXL16, FBXL2, FCHSD1, FGD5, FGF13, FGF20, FIBCD1, FIGNL1, FIGNL2, FKBP7, FMNL1, FMNL3, FMOD, FNBP1L, FNDC11, FNDC5, FOLR2, FOXC1, FOXD1, FOXO6, FOXP2,
FRK, FRMD4B, FRRS1, FSCN1, FSD1, FUT8, FXYD5, FYN, FYTTD1, FZD1, FZD2, FZD7, FZD8, FZD9, FZR1, GABBR1, GABRB1, GAL3ST3, GAL3ST4, GALNT15, GALNT17, GALNT18, GALNT6, GAREM2, GAS2L1,
GAS6, GATA1, GATA3, GBP1, GBX1, GCA, GCNT1, GCNT3, GDE1, GDF11, GDPD1, GFAP, GFOD1, GFPT2, GFRA3, GIPC2, GIPC3, GIPR, GJA3, GJB2, GJB3, GJD3, GKN1, GLB1L2, GLCE,
GLI1, GLIPR2, GLIS3, GLO1, GLRB, GM2A, GMCL1, GMFG, GMNC, GNAI1, GNAO1, GNG12, GNG7, GOLGA6L9, GOLGA7, GOLGA8H, GPC1, GPC2, GPC5, GPD1L, GPD2, GPR137B, GPR153, GPR155, GPR161,
GPR17, GPR173, GPR176, GPR3, GPR4, GPR63, GPRC5B, GPRIN1, GPSM1, GPSM2, GRAMD1C, GRB14, GREB1L, GREM1, GRID1, GRID2IP, GRIN2D, GRIN3B, GSTM2, GXYLT2, HACE1, HAND1, HAP1, HAPLN3, HBA1,
HBEGF, HCN2, HCST, HDIP1, HECA, HELZ2, HERC3, HERC5, HES7, HEY2, HHIPL2, HIC1, HIF3A, HIP1, HIP1R, HIVEP3, HLA-B, HLA-F, HLTF, HMG20B, HMGN5, HMX2, HMX3, HOXA10, HOXA11,
HOXA7, HOXB7, HOXB9, HOXC13, HOXC6, HOXC8, HOXC9, HOXD11, HOXD13, HPCAL4, HPGD, HPS3, HPSE, HRC, HS2ST1, HS3ST6, HSH2D, HSPA12A, HSPA4L, HVCN1, ICAM2, ICAM5, IDS, IFI27L2, IFI6,
IFIT1, IFITM1, IFT22, IFT57, IGDCC4, IGFBP2, IGFBP3, IGFBP4, IGFBP6, IGFBPL1, IGSF3, IGSF8, IL10RA, IL15RA, IL17RD, IL18R1, IL1R2, IL21R, IL40, ILDR2, ING3, INPP5F, INPP5J, INSM1, INTS8,
IP6K3, IQCE, IQCJ-SCHIP1, IQSEC2, IRF5, IRF8, ISG15, ITGA2, ITGA2B, ITGA3, ITGA5, ITGA7, ITIH5, ITM2C, ITPRIP, JAG2, JAM3, JCAD, JPH1, JPH4, JPT1, KANK3, KATNA1, KBTBD11, KBTBD8,
KCNC1, KCNC4, KCNH2, KCNH3, KCNH8, KCNJ10, KCNJ11, KCNJ4, KCNMB4, KCNN1, KCNS3, KCTD17, KDM1B, KIAA0040, KIAA0513, KIAA1549L, KIDINS220, KIF17, KIF1A, KIF21B, KIF3A, KIF3C, KIF5C, KIFAP3, KIFC2,
KIRREL2, KLC3, KLHL29, KLHL32, KLHL7, KLHL8, KLKB1, KNDC1, KREMEN1, KREMEN2, L3MBTL3, LAMC3, LAPTM5, LAYN, LCA5, LCK, LDAF1, LEF1, LEFTY1, LGALS1, LGI3, LHX2, LHX6, LHX9, LIN28A,
LINGO1, LIPH, LLGL1, LMCD1, LMTK3, LMX1B, LOXL1, LOXL3, LPAR5, LPCAT2, LRATD2, LRFN1, LRP12, LRP2, LRRC1, LRRC15, LRRC31, LRRC49, LRRC73, LRRC75A, LRRC8C, LTBP1, LTBP4, LYN, LYPD3,
LYPD6B, LYST, MAF, MAFA, MAGED4, MAGEH1, MAML3, MAMLD1, MAN1C1, MANBA, MAP1B, MAP3K20, MAP3K5, MAP4K2, MAP7, MAPK11, MAPK8IP1, MAPRE3, MAPT, MARCHF3, MATCAP2, MATK, MBOAT2, MCAM, MCHR1,
MDGA1, MDH1, MED12L, MEGF9, MEIS3, MELTF, METAP1, METRNL, MEX3B, MFAP2, MFAP3L, MFGE8, MFSD2A, MGST3, MICAL2, MICB, MICOS10-NBL1, MID2, MINPP1, MITF, MLF1, MLLT11, MLLT3, MMP16, MMP17,
MMP2, MMP9, MORN2, MORN5, MPP2, MPP3, MPPED1, MPZL1, MSANTD3-TMEFF1, MSANTD4, MSI1, MSRB3, MTMR6, MTURN, MUC13, MUC3B, MXI1, MYBL1, MYBPC3, MYL12A, MYO1A, MYO1E, MYO6, MYO7A, MYZAP,
N4BP3, NAB1, NACAD, NAP1L3, NAT8, NBDY, NBEA, NBPF15, NBPF19, NBPF26, NCAM1, NCMAP, NDRG4, NECAB1, NECTIN4, NEMP1, NEO1, NES, NEURL1B, NFATC1, NFATC4, NFE2L3, NFS1, NIPAL1, NIPAL3,
NKAIN4, NKD2, NKX1-2, NLGN2, NLRC4, NLRP1, NLRP3, NME7, NOD2, NOG, NOL4, NOTCH1, NOTCH2, NOTCH2NLB, NOTCH3, NOVA1, NOVA2, NPAS1, NPHP1, NPHS1, NPR1, NR3C2, NR4A2, NR4A3, NRARP,
NRCAM, NRG2, NRGN, NRM, NSD3, NSG1, NTN1, NXPE3, NXPH3, NXPH4, NYAP1, NYNRIN, OAT, OBSCN, OCSTAMP, ODAD3, OLFM2, OLFML1, OLFML2A, OPTN, OSBPL5, OSBPL6, OSR1, OTOF, OTUD7A,
OTULINL, OVOL1, OVOL2, P2RX5, PAG1, PAIP2B, PALD1, PALLD, PALM2AKAP2, PAPSS2, PAQR3, PAQR5, PARD6G, PARM1, PARP8, PAX6, PCDH1, PCDHB16, PCDHB7, PCDHB9, PCP4L1, PCSK7, PDCD1, PDCL, PDE4C,
PDE4DIP, PDE5A, PDE6D, PDGFD, PDGFRL, PDHX, PDK4, PDLIM4, PDZD4, PDZD7, PEA15, PEAR1, PELI2, PEX3, PFN2, PGAP1, PGCKA1, PGM2L1, PGRMC1, PHF21B, PHF6, PHOSPHO1, PHTF2, PIANP, PID1,
PIGH, PIK3R3, PIM2, PIP4P2, PITPNC1, PITPNM3, PITX3, PKIA, PKN1, PLA1A, PLA2G3, PLAUR, PLCG2, PLCL1, PLCXD2, PLEK2, PLEKHA8, PLEKHD1, PLEKHH2, PLPP6, PLPPR2, PLPPR3, PLS1, PLXNA2, PMEL,
PMP22, PNKD, PNMA2, PNMA8A, POC1B, POGLUT2, PON1, POPDC1, POTEF, POU2F2, POU4F1, PPARD, PPARGC1B, PPFIA3, PPM1E, PPM1J, PPM1L, PPM1N, PPP1R16B, PPP1R18, PPP1R1B, PPP1R3B, PPP1R9B, PPP2R3A, PPP2R5B,
PPP3CA, PPY, PRADC1, PREX1, PRKACB, PRKAG2, PRKAR2B, PRKCB, PRKCE, PRKCH, PRKCI, PRKD1, PRKD3, PROCR, PRPF18, PRR16, PRR29, PRR35, PRRG1, PRRT2, PRRT4, PRRX2, PRSS22, PRSS36, PRTN3,
PRX, PRXL2A, PSMB9, PSORS1C1, PSTPIP2, PTGER4, PTGES, PTPDC1, PTPRE, PTPRJ, PURG, PXMP2, PXYLP1, QPCT, RAB23, RAB26, RAB29, RAB30, RAB31, RAB33A, RAB39B, RAB3A, RAB3B, RAB3C, RAB3D,
RAB3IL1, RAB6B, RAB8B, RAC2, RADX, RAET1G, RAI2, RALGAPA2, RALGPS1, RAP2A, RAPGEF3, RARG, RASA3, RASA4, RASA4B, RASD2, RASGEF1B, RASGRP2, RASL10A, RASSF2, RASSF3, RBM11, RBM47, RBMS2, RBP7,
RBPMS2, RCAN1, RCOR2, RDH12, REEP2, REPS2, RFK, RFLNB, RFX2, RFX3, RGMB, RGS17, RGS2, RGS20, RGS9BP, RHBDL3, RHEBL1, RHOBTB2, RHOD, RHOT1, RHOV, RIMKLB, RIMS3, RIPK3, RND2,
RNF125, RNF150, RNF152, RNF157, RNF182, RNF24, RNF39, RNFT2, RNGTT, ROBO3, RORA, RPS6KA5, RRAD, RRAGD, RRAS, RTBDN, RTL5, RTN2, RTN4R, RTN4RL2, RUNDC3A, RUNDC3B, RUNX2, RUNX3, S100A10,
S1PR2, S1PR5, SALL4, SAMD11, SAMD14, SAMD5, SAMD9, SAMHD1, SAP30, SAPCD2, SASH3, SATB1, SATB2, SAXO2, SBK1, SBK2, SC5D, SCGB1D1, SCN5A, SCPEP1, SDC3, SDC4, SEC14L2, SEC14L5, SELENOM,
SELL, SEMA4A, SEMA4D, SEMA6A, SEPTIN3, SEPTIN4, SEPTIN6, SERAC1, SERPINB9, SERPING1, SERPINI1, SESN3, SETD7, SFMBT2, SFXN3, SGCB, SGMS2, SGPP1, SH2B2, SH2D3A, SH2D3C, SH3BP1, SH3BP5, SH3PXD2B, SH3RF3,
SHISA4, SHISA8, SHOX2, SIGLEC1, SIM2, SIPA1L2, SIRPA, SIRT2, SKAP2, SLAIN1, SLC16A2, SLC17A7, SLC17A8, SLC18A3, SLC19A3, SLC22A17, SLC25A12, SLC25A23, SLC25A27, SLC25A47, SLC2A12, SLC2A13, SLC30A3, SLC31A2, SLC35E4,
SLC35F3, SLC35G2, SLC37A1, SLC38A9, SLC39A6, SLC39A8, SLC41A1, SLC41A2, SLC44A2, SLC45A1, SLC45A3, SLC4A11, SLC4A3, SLC7A7, SLC7A8, SLC8A2, SLC9A5, SLC9A7, SLCO3A1, SLCO4C1, SLCO5A1, SLIT2, SMARCA2, SMARCD3, SMCO4,
SMIM29, SMPDL3B, SMTNL2, SNAI1, SNAI3, SNCB, SNCG, SNPH, SNTA1, SOX8, SP6, SP8, SPATA31A1, SPATA6, SPEG, SPINT1, SPMIP8, SPNS2, SPRED3, SPTB, SPTBN2, SPX, SRGAP2, SRGAP2C, SRL,
SRRM3, SRSF12, SRXN1, SSBP2, SSTR1, SSTR2, SSTR3, ST3GAL5, ST6GALNAC3, STAC, STAC2, STARD4, STARD8, STBD1, STIM2, STIMATE, STK17B, STK4, STMN1, STMN4, STON1, STON2, STOX2, STPG1, STRBP,
STX11, STX2, STX7, STXBP1, SULF2, SUSD3, SUSD4, SV2A, SVIP, SYNGAP1, SYNGR1, SYNGR3, SYNPO, SYP, SYPL2, SYT12, SYT17, SYT5, SYT7, SYT9, TAC4, TAFA4, TAGLN2, TANC2, TBC1D1,
TBC1D19, TBC1D30, TBC1D31, TBCCD1, TBPL1, TBX1, TBX10, TBX21, TBXA2R, TC2N, TCEAL7, TCEAL9, TCF23, TCF7L1, TEC, TENM3, TENT5C, TGFB3, THAP10, THEMIS2, TIFA, TIMP2, TLCD3B, TLE2, TLL2,
TLR1, TLR6, TMCC2, TMEM106C, TMEM139, TMEM145, TMEM151A, TMEM151B, TMEM158, TMEM169, TMEM170B, TMEM200A, TMEM200C, TMEM205, TMEM243, TMEM245, TMEM25, TMEM255B, TMEM54, TMEM59L, TMEM63C, TMEM74, TMEM74B, TMEM87B, TMEM92,
TMIGD2, TMOD1, TMOD2, TMSB4X, TMT1A, TMTC1, TMTC3, TNF, TNFAIP2, TNFSF9, TNIK, TNNC2, TNNI3, TNNT1, TOP6BL, TPBG, TPMT, TPPP, TPPP3, TRAF3IP2, TRAF5, TRANK1, TRH, TRIB2, TRIM2,
TRIM3, TRIM36, TRIM38, TRIM62, TRIM7, TRIM9, TRO, TRPV3, TRPV4, TSHZ3, TSLP, TSPAN12, TSPAN13, TSPAN15, TSPAN33, TSPAN5, TSPO, TTBK1, TTC13, TTC39A, TTC9, TTL, TTLL7, TTYH2, TUB,
TUBA4A, TUBA4B, TUBB2B, TUBB4A, TUBD1, TWSG1, TXNDC16, TYW1B, UBE2E2, UBE2L6, UBL4A, UBR1, UBR7, UBXN10, UCHL1, UCP1, UGT3A2, ULBP2, ULBP3, UNC13A, UNC45B, UNC5A, UNC5B, UPRT, USB1,
USH1G, USP1, USP30, USP35, VAMP4, VAMP7, VANGL2, VASH1, VDR, VGLL2, VSIR, VWA5A, WDR47, WDR76, WFDC2, WHRN, WIPF3, WNK3, WNT1, WNT10B, WNT11, WNT2B, WNT5B, WNT9B, WSCD1,
XKRX, XPR1, XYLT1, ZC3H12D, ZC4H2, ZCCHC12, ZCCHC18, ZDHHC11B, ZDHHC22, ZDHHC6, ZFAND4, ZFHX4, ZFR2, ZFYVE28, ZHX3, ZIC2, ZMIZ2, ZNF184, ZNF280A, ZNF284, ZNF385A, ZNF395, ZNF423, ZNF467, ZNF483,
ZNF521, ZNF711, ZSWIM4

Down-regulated or lower (887):
A2M, AAAS, ABCA1, ABCB10, ABCC6, ABCD4, ABCG2, ABHD14A, ABHD14B, ACACA, ACOD1, ACOT1, ACOT2, ACOX1, ACSF3, ACSM2B, ACSM3, ACTA2, ACTMAP, ACTR3C, ACTR8, ACVR2B, ACYP2, ADCK1, ADH7,
ADI1, ADRA2C, ADSL, AFG3L2, AFMID, AGAP6, AGFG2, AGMAT, AGXT, AIFM2, AIMP1, AIMP2, AJUBA, AK3, AK4, AKAP1, AKR1B10, AKR1B15, AKR1C1, AKR1C2, AKR1C3, AKT1S1, AKT2, ALDH16A1, ALDH18A1,
ALDH1L1, ALDH5A1, ALG14, ANAPC1, ANAPC16, ANAPC7, ANG, ANGPTL1, ANKRD44, ANKRD65, ANP32B, ANPEP, ANXA2, AP5S1, APOA2, APOB, APOC1, APOH, APOL6, ARAF, ARFGEF2, ARHGAP1, ARHGEF16, ARHGEF17, ARID1B,
ARL2BP, ARMC5, ARMC6, ARSD, ARSI, ASGR1, ASGR2, ASPSCR1, ATAT1, ATF5, ATIC, ATP2B4, ATP5MF, ATXN10, ATXN7L1, ATXN7L2, AVEN, B4GALT2, BANF1, BCL7B, BDH1, BEND3, BHLHA15, BICRAL, BID,
BLTP3A, BOK, BORCS7, BRD1, BRD3, BRPF3, C11orf68, C1QBP, C1QTNF6, C2orf72, C4BPB, C5orf24, C8orf82, CAB39L, CACFD1, CAMK2N1, CAPN1, CASD1, CC2D2A, CCAR1, CCDC12, CCL16, CCNDBP1, CCNI, CCNQ,
CD320, CDAN1, CDC42EP1, CDK12, CDK16, CDK2AP1, CDK4, CEBPD, CENPV, CERS2, CERS4, CFAP184, CFAP97, CFLAR, CHDH, CHPT1, CHRAC1, CHRNB1, CHTOP, CHURC1-FNTB, CIAPIN1, CIDEB, CKAP4, CLIP1, CLSTN1,
CLUH, CMTM7, CNOT11, CNOT2, CNPPD1, COA7, COBLL1, COG1, COG8, COLGALT2, COPG1, COPG2, COPZ1, COQ2, COQ7, COQ9, CORO7-PAM16, COX19, CPNE2, CPSF2, CPSF7, CRACR2B, CRAMP1, CRTAP, CRTC1,
CSDE1, CTBP1, CTCF, CTDSP1, CTDSPL, CUL1, CUL7, CX3CL1, CYB5D2, CYP20A1, CYP21A2, CYP27A1, CYP27B1, CYP2W1, CYP3A43, CYP3A7-CYP3A51P, CYP4F3, CYP7A1, CZIB, DARS1, DAZAP1, DCAF8, DCPS, DCTD, DCTN4,
DDI2, DDX17, DDX39B, DDX54, DDX56, DEAF1, DENND11, DEPP1, DHRS2, DHRS3, DHRS4, DHRS4L2, DHRSX, DHX35, DHX37, DIS3L, DKC1, DLG5, DMAC2, DNAJA3, DNAJB12, DNAJC11, DNAJC16, DNAJC22, DNAJC5,
DOCK1, DOK6, DOLPP1, DOT1L, DPEP3, DPH2, DPP3, DRC7, DRC8, DSC3, DUS3L, DUSP28, DUSP9, DYNLRB1, EARS2, ECHDC2, ECI1, ECPAS, ECSIT, EFCAB11, EFNA1, EHHADH, EIF2S2, EIF3B, EIF4EBP1,
EIF4G1, EIF4G2, EIF5AL1, ELP3, ELP6, EMG1, ENTPD5, ENTR1, EPC1, EPC2, EPHX1, EPS8L2, ERBB2, ERBB3, ERCC6L2, ERMAP, ETV4, EXOSC7, EXOSC8, F7, FAIM, FAM171A1, FAM174C, FAM20A, FAM20C,
FAM219B, FAM3B, FANCC, FASN, FASTKD2, FBF1, FBXO5, FBXW4, FCGBP, FGA, FGB, FGFR4, FGL1, FIZ1, FKRP, FLII, FLOT2, FMC1-LUC7L2, FN3K, FNDC3B, FOXQ1, FPGS, FST, FTL, GADD45GIP1,
GAS7, GATD1, GBE1, GDNF, GEMIN4, GFI1, GLOD4, GLUL, GMEB2, GNG5, GNL3, GNL3L, GNPDA1, GOLGA1, GOSR1, GPAM, GPER1, GPN1, GPX2, GREB1, GSDMD, GSDME, GSTA1, GSTO1, GTF2I,
GTF2IRD2B, GTF3C2, GTF3C6, GTPBP6, GUCD1, GYG1, H3C7, H6PD, HAL, HCFC1, HDDC2, HECTD1, HEPACAM, HEXD, HGD, HIPK2, HIRA, HIRIP3, HLCS, HMBS, HMGB1, HMGN2, HNF1A, HNMT, HNRNPA3,
HNRNPD, HNRNPDL, HNRNPH3, HNRNPU, HNRNPUL1, HPN, HPS4, HSBP1L1, HSPA9, IARS1, IBA57, IFITM3, IFNGR2, IGDCC3, IGF2BP1, IKBKG, IL13RA1, IL1RN, IL6R, ILF3, IMMT, ING3, ING5, INO80, INO80D,
INTS10, INTS14, IPO4, IQGAP2, IRAK1, IRS1, ISOC1, ITFG2, ITIH2, ITIH3, ITPA, ITPR2, ITPRIPL2, JAK3, JPT2, JRK, JTB, KANK1, KANSL2, KAT2A, KAT5, KAT6B, KCTD15, KEAP1, KIAA0319L,
KIF13A, KLHL14, KMT5B, KPTN, L3MBTL2, LAMTOR1, LANCL2, LARS2, LCAT, LCN12, LIME1, LONP1, LRIG3, LRP5, LRRC24, LRRC41, LRRC8D, LSM12, LSM14B, LSM7, LTAP1, LTBP3, LTBR, LZTS2, MACROH2A2,
MAN2C1, MANBAL, MAOB, MAPK13, MAU2, MAVS, MAZ, MCCC2, MCRS1, MED12, MED24, MEPCE, MESD, MEST, METAP1D, METTL25, METTL8, MFSD11, MIDN, MLLT6, MLST8, MLXIPL, MOCOS, MORC2, MOV10,
MPDU1, MPHOSPH10, MRPL15, MRPL38, MRPL41, MRPL45, MRPL49, MRPL54, MRPL58, MRPL9, MRPS16, MRPS18B, MRPS24, MRPS26, MRPS27, MRPS7, MRTO4, MSRA, MTA1, MTCH2, MTG1, MTHFD2, MTMR1, MTX1, MVB12B,
MYBBP1A, MYD88, MYLK4, NACC2, NADK, NADK2, NCAPG, NCBP3, NCOA2, NCOA5, NCSTN, NDST1, NDUFB2, NDUFS2, NELFCD, NEU4, NFKB1, NFX1, NFYC, NGEF, NHSL1, NHSL3, NID1, NIF3L1, NINJ1,
NINL, NIPAL2, NIPSNAP2, NMT1, NOB1, NOM1, NOTUM, NPPC, NPRL3, NR0B2, NR1H2, NR1H4, NR2F6, NR5A1, NRDE2, NRL, NSMAF, NSUN4, NUBP2, NUDCD3, NUDT15, NUDT3, NUPR1, OBSL1, OGDH,
OGFOD3, ORM1, ORM2, OTUB1, OVCA2, PA2G4, PAH, PANK1, PARP10, PARP3, PARP4, PARVA, PATZ1, PBDC1, PBRM1, PBX2, PCBD2, PCCB, PCIF1, PCOLCE2, PCSK6, PCYT2, PDCL3, PDE3A, PDHB,
PDPK1, PEF1, PEG10, PEG3, PEMT, PER2, PER3, PEX26, PGAP3, PGLS, PGM1, PHC2, PHF11, PHF19, PHF8, PHGDH, PHPT1, PHYH, PIGO, PIGW, PIPOX, PITPNM2, PLEKHJ1, PLPP5, PLXNB1,
PMF1-BGLAP, POGK, POLDIP2, POLDIP3, POLE4, POLR1A, POLR2A, PPIF, PPP6R2, PPRC1, PRDM11, PRDX3, PRICKLE1, PRKAR1B, PRMT1, PRNP, PROC, PRPSAP1, PRR12, PRRC2B, PSMB5, PSMB6, PSMC5, PSME3, PSMG1,
PTP4A3, PTPN9, PTPRA, PTPRF, PUF60, PUS10, PUS7, PVR, PYGL, QPRT, QTGAL, QTRT1, RAB1B, RAB32, RAB43, RABEP2, RABEPK, RABGGTA, RABL6, RAD23A, RAN, RAPGEFL1, RAVER1, RBFA, RBM10,
RBM5, RBMS1, RBX1, RCBTB2, RCC1L, RCN1, REXO1, RFFL, RGN, RGS12, RIOX2, RIPK1, RNASEH1, RPIA, RPP21, RPRD2, RPS6KA3, RPS6KA4, RPTOR, RSPH3, RUFY1, RXRB, SAA2-SAA4, SAA4, SARS2,
SART3, SCAF8, SCARA3, SCARB1, SCMH1, SDF4, SDHA, SDR39U1, SEMA4C, SEMA4G, SEPHS1, SERPINA10, SERPINA3, SERPINA9, SERPIND1, SERPINF2, SERPINH1, SET, SETD1B, SETD5, SETDB1, SF1, SF3B3, SFXN4, SGK1,
SH3BP2, SH3D19, SH3TC1, SHMT2, SHPK, SHROOM1, SLC11A2, SLC17A2, SLC20A2, SLC22A3, SLC22A9, SLC25A13, SLC25A21, SLC26A1, SLC29A3, SLC2A14, SLC2A4RG, SLC35B2, SLC35D1, SLC35D2, SLC35E2B, SLC38A11, SLC38A3, SLC38A5, SLC43A1,
SLC47A1, SLC51B, SLC6A11, SLC6A9, SLC9B2, SMARCB1, SMARCE1, SMC1A, SMG5, SMG9, SMIM7, SMOX, SMYD5, SNORC, SNRK, SNRPA, SNTB1, SNUPN, SOCS6, SORBS3, SPAG7, SPHK1, SPIN2B, SPINDOC, SPON2,
SRCAP, SREBF1, SRMS, SRP72, SRRM2, SRSF3, SSNA1, ST20-MTHFS, ST3GAL3, STAP2, STAT6, STC2, STOML2, STRIP1, STRN4, SUCLG2, SULT1A3, SUMO2, SUPT16H, SUSD1, SUV39H1, SYDE1, SYMPK, SYNCRIP, TACC1,
TACR1, TADA2A, TAF5L, TAF9, TARBP2, TAS2R31, TASOR, TBC1D5, TBC1D9B, TCEA3, TCF25, TEF, TEN1, TFAP4, TGOLN2, THOC6, TIMCC, TIMELESS, TIMM13, TIMM17B, TIMP3, TJP2, TM9SF1, TM9SF4, TMED1,
TMEM143, TMEM150A, TMEM18, TMEM181, TMEM184A, TMEM216, TMEM222, TMEM254, TMEM258, TMEM268, TMEM43, TMEM87A, TMEM94, TNFSF10, TNIP1, TNRC18, TOE1, TOMM22, TOR3A, TP53, TP53I3, TRAM2, TRIM47, TRMO, TRPC4AP,
TSTD2, TTC27, TTLL4, TUBGCP3, TXNDC15, TXNDC5, TXNRD2, TYMS, U2AF2, UBAC2, UBAP2L, UBE2D4, UBE2Z, UBIAD1, UBQLN4, UBTF, UBXN6, UBXN8, UCKL1, UFC1, UGT2B7, UNC119B, UNG, UPF3A, UQCC2,
UQCRC2, URB1, URM1, USF3, USP22, USP5, UTP14A, UTP20, VARS1, VPS28, VPS33A, VPS36, VPS52, VPS54, VRK2, VSIG10, VSIG2, VTI1B, VWCE, WARS2, WDR13, WDR18, WDR5, WDR77, WDR81,
WDR82, WFIKKN1, WNK2, WTAP, XBP1, XPOT, XXYLT1, XYLB, YARS1, ZBED3, ZBTB1, ZBTB12, ZC3H7B, ZC3HC1, ZCCHC3, ZCWPW1, ZFAND2B, ZFYVE21, ZHX2, ZMYND11, ZNF160, ZNF236, ZNF24, ZNF275, ZNF280D,
ZNF362, ZNF428, ZNF512B, ZNF517, ZNF582, ZNF689, ZNF69, ZNF710, ZNF740, ZNF783, ZSCAN25, ZXDB

Gene set: GSE109140 2 V 3 VALPROIC ACID HUMAN
Study: GSE109140
